Set: Genes Up-Regulated In Striatal Cholinergic Interneurons Of HdhQ170 Vs HdhQ20 PMID32681824
Species: Mus musculus
Database: Enrichr library HDSigDB Mouse 2021
Study: PMID:32681824
Set type: gene signatures collected for Huntington's disease research
Resource: https://www.hdinhd.org/

Genes (277):
Aamp, Acot13, Actr1b, Ahi1, Akr1a1, Aldoa, Alkbh6, Ap3d1, Ap4s1, Arf1, Arfip2, Arhgdia, Arl8a, Arpc4, Asb8, Atp6v0d1, Atp6v1g2, Aurkaip1, Azi2, B2m, Banf1, Bbip1, Bloc1s1, Bscl2, Btbd2,
C1qbp, Cacybp, Calm2, Capns1, Capza2, Capzb, Ccdc92, Ccng1, Cd81, Cdk16, Cdk4, Cend1, Cfdp1, Cfl1, Cfl2, Cnbp, Cnih2, Cnot7, Commd6, Cops6, Cops7a, Coq5, Cox5a, Cox8a, Cript,
Ctxn1, Cyb5a, Cyc1, Dad1, Dctn5, Ddx39b, Desi1, Dmwd, Dnpep, Dop1b, Dstn, Dtx3, Dus3l, Dynlrb1, Edf1, Eef1g, Eef2, Eid1, Eif3g, Eif4a1, Eif4a2, Eif4h, Eif5, Eif5a, Elmo1,
Emc4, Ergic3, Fam8a1, Fdx2, Fgf13, Fhl1, Fkbp1a, Fkbp3, Fkbp8, Flad1, Gabarap, Gapdhrt2, Gdap2, Gde1, Gdi1, Gdi2, Get3, Gna11, Gng3, Gng5, Golph3, Gsk3a, Gtf2a2, H2az1, Hap1,
Hdac11, Higd2a, Hnrnpab, Hsbp1, Idh3b, Inpp5k, Ipo13, Klc2, Klhdc2, Lamtor5, Ldha, Lix1, Lsm1, Lsm14b, Lztr1, Magoh, Malsu1, Map2k1, Mapk3, Mapre3, Marcks, Med21, Med30, Meis3, Mff,
Mlf2, Morn4, Mospd3, Mrpl30, Mrpl4, Mtx2, Myl12b, Nabp2, Napa, Nbdy, Ndfip1, Ndn, Ndrg3, Ndrg4, Ndufb10, Ndufb8, Ndufs4, Ndufs7, Ndufs8, Nisch, Npm1, Nr1h2, Nsmf, Nt5m, Nudt3,
Oaz1, Ola1, Onecut1, Otub1, Pacrg, Paics, Paip2, Pcna, Pcsk1n, Pde6d, Pdhb, Pdzd11, Pfn1, Pkm, Pnkd, Pno1, Pnrc2, Ppia, Ppm1g, Ppp2cb, Ppp2r1a, Ppp2r2b, Ppp2r5b, Prdx1, Prdx2,
Prelid1, Prkaca, Prkar1b, Psmb2, Psmb5, Psmb6, Psme1, Ptcd2, Ptges3, Ptov1, Rab11a, Rab11b, Rab12, Rab2a, Rab3a, Rab5b, Rab5c, Rab6a, Ran, Ranbp1, Rbbp6, Rbbp7, Rbm3, Rexo2, Rit2,
Rnf10, Rnf220, Rpl18a, Rpl4, Rpph1, Rtl8a, Sdcbp, Sdha, Sdr39u1, Selenom, Selenow, Sfxn3, Sh3bp1, Sirt2, Sirt3, Slc25a23, Slc25a3, Slc25a4, Smap2, Smim8, Snap47, Snapc2, Snrnp40, Snrpn, Snx12,
Sod1, Sra1, Srm, Ssr3, Stk25, Stum, Stx12, Syngr3, Taf9b, Tcf25, Tcp1, Tecr, Tle5, Tmem126a, Tmem167b, Tmem53, Tmsb10, Tnnt2, Tonsl, Tpgs1, Tppp3, Trappc1, Trappc3, Trim32, Trnp1,
Trpc4ap, Tsc2, Ttc7b, Tunar, Uba1, Ube2b, Ube2d3, Ube2q1, Ube2r2, Ubl7, Ubxn6, Uqcr10, Uqcrc1, Uqcrc2, Usp14, Vamp2, Vbp1, Vdac1, Vdac3, Vegfb, Wdr35, Wdr45, Wdr7, Wdr83os, Ywhag,
Ywhaq, Zwint
